Organism: Homo sapiens
Source: Enrichr library LINCS L1000 Chem Pert
Set type: genes differentially expressed after treatment with a drug or compound
Resource: https://clue.io/

Up-regulated or higher (64):
AARS1, AKR1B1, ALOX15B, ARHGEF2, ARID4B, ATF3, AURKA, CCL5, CCNB2, CDC42EP3, CDCA4, CDKN1A, CDKN1B, CEBPG, CLGN, COCH, CRABP1, CSRP2, CXCL2, CXCL3, CYBRD1, DDB2, EGR2, EZH2, FHL2,
GADD45A, GPATCH8, GUSB, IER5, IRS2, ISG20, LMO3, MARCKS, MYBL1, NEB, NETO2, NIBAN1, ODC1, OLFML2A, PAN2, PLAU, PPP2R3C, PTX3, RELB, RGS10, RRAS2, SLC38A1, SLC3A2, SMC4, SOX11,
SQSTM1, SYNE3, TCF7L1, TFAP2A, TFF1, TMSB15A, TP53, TSC22D3, TUBB2A, TUBB2B, TWIST1, UCHL1, XBP1, YKT6

Down-regulated or lower (59):
- ADD3 (adducin 3)
- MMD (monocyte to macrophage differentiation associated)
- SERPING1 (serpin family G member 1)
- LMO4 (LIM domain only 4)
- HS3ST1 (heparan sulfate-glucosamine 3-sulfotransferase 1)
- TBC1D4 (TBC1 domain family member 4)
- SPP1 (secreted phosphoprotein 1)
- TARBP1 (tRNA guanosine 2 -O-methyltransferase TARBP1)
- ATP1B1 (ATPase Na+/K+ transporting subunit beta 1)
- SERPINB1 (serpin family B member 1)
- ACTR2 (actin related protein 2)
- FGFR3 (fibroblast growth factor receptor 3)
- TWF1 (twinfilin actin binding protein 1)
- ENC1 (ectodermal-neural cortex 1)
- HAPLN1 (hyaluronan and proteoglycan link protein 1)
- RARRES2 (retinoic acid receptor responder 2)
- PGK1 (phosphoglycerate kinase 1)
- HP (haptoglobin)
- HSPA8 (heat shock protein family A (Hsp70) member 8)
- PLLP (plasmolipin)
- SPON1 (spondin 1)
- MBP (myelin basic protein)
- TPM4 (tropomyosin 4)
- KRT19 (keratin 19)
- SCD (stearoyl-CoA desaturase)
- GALNT2 (polypeptide N-acetylgalactosaminyltransferase 2)
- CTSZ (cathepsin Z)
- APOB (apolipoprotein B)
- GCLC (glutamate-cysteine ligase catalytic subunit)
- MFAP3L (microfibril associated protein 3 like)
- NAT1 (N-acetyltransferase 1)
- CAMK2N1 (calcium/calmodulin dependent protein kinase II inhibitor 1)
- HLA-DRA (major histocompatibility complex, class II, DR alpha)
- DDX17 (DEAD-box helicase 17)
- TSPAN13 (tetraspanin 13)
- YWHAB (tyrosine 3-monooxygenase/tryptophan 5-monooxygenase activation protein beta)
- SNX10 (sorting nexin 10)
- SPRR3 (small proline rich protein 3)
- IGHM (immunoglobulin heavy constant mu)
- CLDN10 (claudin 10)
- ATP6V1A (ATPase H+ transporting V1 subunit A)
- MPZL2 (myelin protein zero like 2)
- AMIGO2 (adhesion molecule with Ig like domain 2)
- FABP5 (fatty acid binding protein 5)
- TRIB2 (tribbles pseudokinase 2)
- BLNK (B cell linker)
- S100A9 (S100 calcium binding protein A9)
- IDH3A (isocitrate dehydrogenase (NAD(+)) 3 catalytic subunit alpha)
- S100A11 (S100 calcium binding protein A11)
- CD74 (CD74 molecule)
- CYP3A5 (cytochrome P450 family 3 subfamily A member 5)
- FKBP1A (FKBP prolyl isomerase 1A)
- WNT5A (Wnt family member 5A)
- CFI (complement factor I)
- HSPD1 (heat shock protein family D (Hsp60) member 1)
- LEF1 (lymphoid enhancer binding factor 1)
- UGCG (UDP-glucose ceramide glucosyltransferase)
- CADM1 (cell adhesion molecule 1)
- YWHAE (tyrosine 3-monooxygenase/tryptophan 5-monooxygenase activation protein epsilon)

Set: LJP008 HCC515 24H-AZ20-1.11
